Set: Mubritinib
Species: Homo sapiens
Database: Harmonizome dataset DeepCoverMOA Drug Mechanisms of Action
Link: https://pubchem.ncbi.nlm.nih.gov/compound/6444692
Set type: drug perturbation
Association: gene-small molecule associations by differential expression of gene following small molecule perturbation
Measurement: protein expression by mass spectrometry

High expression (99):
- C4BPA (complement component 4 binding protein alpha)
- IFIH1 (interferon induced with helicase C domain 1)
- ALAS1 (5'-aminolevulinate synthase 1)
- NIBAN1 (niban apoptosis regulator 1)
- NRP1 (neuropilin 1)
- UPP1 (uridine phosphorylase 1)
- SERPINE1 (serpin family E member 1)
- CLDN3 (claudin 3)
- SGSH (N-sulfoglucosamine sulfohydrolase)
- HIVEP1 (HIVEP zinc finger 1)
- SLC7A11 (solute carrier family 7 member 11)
- ABHD2 (abhydrolase domain containing 2, acylglycerol lipase)
- PCK2 (phosphoenolpyruvate carboxykinase 2, mitochondrial)
- RBCK1 (RANBP2-type and C3HC4-type zinc finger containing 1)
- BCOR (BCL6 corepressor)
- PCLO (piccolo presynaptic cytomatrix protein)
- SLC1A4 (solute carrier family 1 member 4)
- PLPP3 (phospholipid phosphatase 3)
- LAMC2 (laminin subunit gamma 2)
- NIPSNAP3A (nipsnap homolog 3A)
- GTPBP2 (GTP binding protein 2)
- RBMXL2 (RBMX like 2)
- SLC2A3 (solute carrier family 2 member 3)
- HOXB9 (homeobox B9)
- ARG2 (arginase 2)
- SLC67A1 (solute carrier family 67 member 1)
- C1QTNF3 (C1q and TNF related 3)
- PYGM (glycogen phosphorylase, muscle associated)
- MUC16 (mucin 16, cell surface associated)
- GPT2 (glutamic--pyruvic transaminase 2)
- CALU (calumenin)
- STC2 (stanniocalcin 2)
- PSAT1 (phosphoserine aminotransferase 1)
- ASNS (asparagine synthetase (glutamine-hydrolyzing))
- CEBPB (CCAAT enhancer binding protein beta)
- TCHP (trichoplein keratin filament binding)
- SPRY4 (sprouty RTK signaling antagonist 4)
- PCBD1 (pterin-4 alpha-carbinolamine dehydratase 1)
- KDM6B (lysine demethylase 6B)
- AXL (AXL receptor tyrosine kinase)
- MACIR (macrophage immunometabolism regulator)
- ITGA6 (integrin subunit alpha 6)
- ELAC1 (elaC ribonuclease Z 1)
- NFE2L2 (NFE2 like bZIP transcription factor 2)
- ANKH (ANKH inorganic pyrophosphate transport regulator)
- SERPINB8 (serpin family B member 8)
- GLRX2 (glutaredoxin 2)
- ITGB1 (integrin subunit beta 1)
- FGF19 (fibroblast growth factor 19)
- PRG4 (proteoglycan 4)
- INHBA (inhibin subunit beta A)
- CCDC158 (coiled-coil domain containing 158)
- NTSR1 (neurotensin receptor 1)
- PRSS8 (serine protease 8)
- GLI4 (GLI family zinc finger 4)
- PLAU (plasminogen activator, urokinase)
- WDR5B (WD repeat domain 5B)
- ADCK1 (aarF domain containing kinase 1)
- SLC7A1 (solute carrier family 7 member 1)
- SLC7A5 (solute carrier family 7 member 5)
- SLFN5 (schlafen family member 5)
- AHNAK2 (AHNAK nucleoprotein 2)
- FAM241A (family with sequence similarity 241 member A)
- INPP5J (inositol polyphosphate-5-phosphatase J)
- TIGD1 (tigger transposable element derived 1)
- TMEM132A (transmembrane protein 132A)
- PYGB (glycogen phosphorylase B)
- MAP1B (microtubule associated protein 1B)
- SESN2 (sestrin 2)
- ADCY10 (adenylate cyclase 10)
- TMC4 (transmembrane channel like 4)
- SLC38A2 (solute carrier family 38 member 2)
- SLC6A9 (solute carrier family 6 member 9)
- NDUFA11 (NADH:ubiquinone oxidoreductase subunit A11)
- SYNE3 (spectrin repeat containing nuclear envelope family member 3)
- F3 (coagulation factor III, tissue factor)
- R3HDM4 (R3H domain containing 4)
- SLC38A1 (solute carrier family 38 member 1)
- ARHGEF2 (Rho/Rac guanine nucleotide exchange factor 2)
- PLIN2 (perilipin 2)
- THSD4 (thrombospondin type 1 domain containing 4)
- TULP4 (TUB like protein 4)
- TMEM41B (transmembrane protein 41B)
- LRRK1 (leucine rich repeat kinase 1)
- SUCLG2 (succinate-CoA ligase GDP-forming subunit beta)
- GRID1 (glutamate ionotropic receptor delta type subunit 1)
- ABTB2 (ankyrin repeat and BTB domain containing 2)
- RNASE4 (ribonuclease A family member 4)
- IRS2 (insulin receptor substrate 2)
- GAS6 (growth arrest specific 6)
- PHGDH (phosphoglycerate dehydrogenase)
- NRXN3 (neurexin 3)
- SMIM19 (small integral membrane protein 19)
- DUSP4 (dual specificity phosphatase 4)
- CTBS (chitobiase)
- ZKSCAN2 (zinc finger with KRAB and SCAN domains 2)
- PRNP (prion protein (Kanno blood group))
- CD55 (CD55 molecule (Cromer blood group))
- KIAA1191 (KIAA1191)

Low expression (100):
- MYBPC2 (myosin binding protein C2)
- TNNI2 (troponin I2, fast skeletal type)
- MYL11 (myosin light chain 11)
- CKMT2 (creatine kinase, mitochondrial 2)
- ATP2A1 (ATPase sarcoplasmic/endoplasmic reticulum Ca2+ transporting 1)
- MYH7 (myosin heavy chain 7)
- ACTN3 (actinin alpha 3)
- CKM (creatine kinase, M-type)
- MYH1 (myosin heavy chain 1)
- MYH2 (myosin heavy chain 2)
- MYH7B (myosin heavy chain 7B)
- MYOM2 (myomesin 2)
- MYH4 (myosin heavy chain 4)
- ACTN2 (actinin alpha 2)
- ENTPD7 (ectonucleoside triphosphate diphosphohydrolase 7)
- PRKCH (protein kinase C eta)
- TPM1 (tropomyosin 1)
- ARID5B (AT-rich interaction domain 5B)
- DES (desmin)
- GSTM5 (glutathione S-transferase mu 5)
- DLD (dihydrolipoamide dehydrogenase)
- VAV1 (vav guanine nucleotide exchange factor 1)
- IRAK2 (interleukin 1 receptor associated kinase 2)
- PITX2 (paired like homeodomain 2)
- DOHH (deoxyhypusine hydroxylase)
- KIAA0513 (KIAA0513)
- TNNC2 (troponin C2, fast skeletal type)
- MYH6 (myosin heavy chain 6)
- PCLAF (PCNA clamp associated factor)
- ZRANB1 (zinc finger RANBP2-type containing 1)
- SSNA1 (SS nuclear autoantigen 1)
- ALPK3 (alpha kinase 3)
- GPD1 (glycerol-3-phosphate dehydrogenase 1)
- COX7A2 (cytochrome c oxidase subunit 7A2)
- NUDT14 (nudix hydrolase 14)
- MYBPC1 (myosin binding protein C1)
- DEPDC7 (DEP domain containing 7)
- SLF2 (SMC5/6 complex localization factor 2)
- NR4A2 (nuclear receptor subfamily 4 group A member 2)
- HOXB7 (homeobox B7)
- MYH8 (myosin heavy chain 8)
- PDP2 (pyruvate dehydrogenase phosphatase catalytic subunit 2)
- UBE2C (ubiquitin conjugating enzyme E2 C)
- TINAGL1 (tubulointerstitial nephritis antigen like 1)
- CCNB1 (cyclin B1)
- THAP3 (THAP domain containing 3)
- NOTCH3 (notch receptor 3)
- PLK4 (polo like kinase 4)
- LZTS1 (leucine zipper tumor suppressor 1)
- PLK1 (polo like kinase 1)
- PTTG1 (PTTG1 regulator of sister chromatid separation, securin)
- CSTPP1 (centriolar satellite-associated tubulin polyglutamylase complex regulator 1)
- KIF20A (kinesin family member 20A)
- ALK (ALK receptor tyrosine kinase)
- TMEM98 (transmembrane protein 98)
- CPLANE1 (ciliogenesis and planar polarity effector complex subunit 1)
- NSUN3 (NOP2/Sun RNA methyltransferase 3)
- TTN (titin)
- PRR11 (proline rich 11)
- BCL2L12 (BCL2 like 12)
- ENC1 (ectodermal-neural cortex 1)
- AURKA (aurora kinase A)
- SOX4 (SRY-box transcription factor 4)
- DUSP14 (dual specificity phosphatase 14)
- BIRC5 (baculoviral IAP repeat containing 5)
- NDFIP1 (Nedd4 family interacting protein 1)
- BLOC1S3 (biogenesis of lysosomal organelles complex 1 subunit 3)
- YAP1 (Yes1 associated transcriptional regulator)
- VIM (vimentin)
- CDCA3 (cell division cycle associated 3)
- PSRC1 (proline and serine rich coiled-coil 1)
- KLHL21 (kelch like family member 21)
- CEP55 (centrosomal protein 55)
- S100A2 (S100 calcium binding protein A2)
- TROAP (trophinin associated protein)
- IFI30 (IFI30 lysosomal thiol reductase)
- BTBD7 (BTB domain containing 7)
- SCNN1A (sodium channel epithelial 1 subunit alpha)
- CYBA (cytochrome b-245 alpha chain)
- FBXW5 (F-box and WD repeat domain containing 5)
- JPT1 (Jupiter microtubule associated homolog 1)
- RNF26 (ring finger protein 26)
- KPNA2 (karyopherin subunit alpha 2)
- UBE2A (ubiquitin conjugating enzyme E2 A)
- F10 (coagulation factor X)
- ELF3 (E74 like ETS transcription factor 3)
- DHRS2 (dehydrogenase/reductase 2)
- BUB1 (BUB1 mitotic checkpoint serine/threonine kinase)
- METTL17 (methyltransferase like 17)
- CLTCL1 (clathrin heavy chain like 1)
- HSPA1L (heat shock protein family A (Hsp70) member 1 like)
- GMCL1 (germ cell-less 1, spermatogenesis associated)
- CCNB2 (cyclin B2)
- HLA-E (major histocompatibility complex, class I, E)
- AURKB (aurora kinase B)
- NRIP1 (nuclear receptor interacting protein 1)
- PCSK9 (proprotein convertase subtilisin/kexin type 9)
- B4GALNT1 (beta-1,4-N-acetyl-galactosaminyltransferase 1)
- COMMD9 (COMM domain containing 9)
- ALG13 (ALG13 UDP-N-acetylglucosaminyltransferase subunit)
